LJP006 A375 24H-AZD-5438-0.12
Homo sapiens, Enrichr library LINCS L1000 Chem Pert

Set type: genes differentially expressed after treatment with a drug or compound
Resource: https://clue.io/

Up-regulated or higher (76):
- SOX4 (SRY-box transcription factor 4)
- BEX1 (brain expressed X-linked 1)
- IGFBP2 (insulin like growth factor binding protein 2)
- CLU (clusterin)
- VCAN (versican)
- CD36 (CD36 molecule (CD36 blood group))
- PSD3 (pleckstrin and Sec7 domain containing 3)
- ATIC (5-aminoimidazole-4-carboxamide ribonucleotide formyltransferase/IMP cyclohydrolase)
- FAM162A (family with sequence similarity 162 member A)
- TFPI2 (tissue factor pathway inhibitor 2)
- PRDX2 (peroxiredoxin 2)
- STMN2 (stathmin 2)
- BST2 (bone marrow stromal cell antigen 2)
- LGALS3BP (galectin 3 binding protein)
- TPBG (trophoblast glycoprotein)
- CDKN1A (cyclin dependent kinase inhibitor 1A)
- GPX2 (glutathione peroxidase 2)
- TNFRSF21 (TNF receptor superfamily member 21)
- GDF15 (growth differentiation factor 15)
- SNAP25 (synaptosome associated protein 25)
- RBP1 (retinol binding protein 1)
- CALB1 (calbindin 1)
- REG3A (regenerating family member 3 alpha)
- GCH1 (GTP cyclohydrolase 1)
- HTR2B (5-hydroxytryptamine receptor 2B)
- IDH1 (isocitrate dehydrogenase (NADP(+)) 1)
- PCDH7 (protocadherin 7)
- PTGER4 (prostaglandin E receptor 4)
- PRSS3 (serine protease 3)
- RGS4 (regulator of G protein signaling 4)
- CTSE (cathepsin E)
- BSG (basigin (Ok blood group))
- ASS1 (argininosuccinate synthase 1)
- WLS (Wnt ligand secretion mediator)
- CCL2 (C-C motif chemokine ligand 2)
- SST (somatostatin)
- MICAL2 (microtubule associated monooxygenase, calponin and LIM domain containing 2)
- NEAT1 (nuclear paraspeckle assembly transcript 1)
- SPTAN1 (spectrin alpha, non-erythrocytic 1)
- RCN1 (reticulocalbin 1)
- RCAN2 (regulator of calcineurin 2)
- GATA3 (GATA binding protein 3)
- TACSTD2 (tumor associated calcium signal transducer 2)
- LAPTM4B (lysosomal protein transmembrane 4 beta)
- BBLN (bublin coiled coil protein)
- RDH11 (retinol dehydrogenase 11)
- SERPINI1 (serpin family I member 1)
- UCHL1 (ubiquitin C-terminal hydrolase L1)
- COL4A5 (collagen type IV alpha 5 chain)
- NPDC1 (neural proliferation, differentiation and control 1)
- CA2 (carbonic anhydrase 2)
- AKAP12 (A-kinase anchoring protein 12)
- RHOV (ras homolog family member V)
- CFB (complement factor B)
- CD24 (CD24 molecule)
- FN1 (fibronectin 1)
- PLTP (phospholipid transfer protein)
- MDK (midkine)
- ICAM3 (intercellular adhesion molecule 3)
- DHRS2 (dehydrogenase/reductase 2)
- BMP4 (bone morphogenetic protein 4)
- CXCL14 (C-X-C motif chemokine ligand 14)
- AGT (angiotensinogen)
- NSMF (NMDA receptor synaptonuclear signaling and neuronal migration factor)
- REG1A (regenerating family member 1 alpha)
- CXADR (CXADR cell adhesion molecule)
- IFI44L (interferon induced protein 44 like)
- SCG2 (secretogranin II)
- MXRA5 (matrix remodeling associated 5)
- P4HA2 (prolyl 4-hydroxylase subunit alpha 2)
- ANXA4 (annexin A4)
- PTGIS (prostaglandin I2 synthase)
- C3 (complement C3)
- LAMP5 (lysosome associated membrane protein 5)
- ARL4C (ARF like GTPase 4C)
- LXN (latexin)

Down-regulated or lower (90):
MCM5, SPC25, TCF4, DEK, HNRNPR, BIRC5, INHBB, SLC26A2, HMGB1, EMP2, BUB1B, KIF14, FKBP5, PLK1, GABPB1, MKI67, HMMR, AUTS2, CCNA2, AREG, TPM1, SEPHS1, HMGB2, RBPMS, STMN1,
TMSB15A, MEF2C, ZBTB16, DLGAP5, OXTR, ARL6IP1, NEK2, H2AZ2, HNRNPH3, NES, CENPF, KIF23, PLPP3, CHIC2, SYNM, TOP2A, CCNF, MGLL, CLDN10, PSRC1, CDC25C, ID4, CKAP2, CENPA, KIF20A,
ITM2A, CTDSP2, FOXM1, AURKA, CENPE, NDC80, GARRE1, AZGP1, MYLK, BTG1, MMP3, EIF1AY, PER1, CDCA3, MID1, CIT, NUSAP1, DST, USP6NL, ACTG2, TTK, ETS2, BUB1, KLK5, AURKB,
KIF11, PLCB4, CSGALNACT1, GTSE1, SELENOP, RAD21, GADD45B, ZHX2, RGCC, SDC2, BNIP3L, KRT6B, ASPM, KRT14, TACC3
